# CPC006 MCF7 6H-niclosamide-10.0

Organism: Homo sapiens
Source: Enrichr library LINCS L1000 Chem Pert
Set type: genes differentially expressed after treatment with a drug or compound
Resource: https://clue.io/

Up-regulated or higher (112):
- ACTG1 (actin gamma 1)
- ADAM11 (ADAM metallopeptidase domain 11)
- ADCY2 (adenylate cyclase 2)
- ADCYAP1 (adenylate cyclase activating polypeptide 1)
- ADH5 (alcohol dehydrogenase 5 (class III), chi polypeptide)
- ADRA2A (adrenoceptor alpha 2A)
- ADRA2B (adrenoceptor alpha 2B)
- AKR1C2 (aldo-keto reductase family 1 member C2)
- AMACR (alpha-methylacyl-CoA racemase)
- AMDHD2 (amidohydrolase domain containing 2)
- APBB3 (amyloid beta precursor protein binding family B member 3)
- APEH (acylaminoacyl-peptide hydrolase)
- APOE (apolipoprotein E)
- ARID5B (AT-rich interaction domain 5B)
- ARL4C (ARF like GTPase 4C)
- ARL6IP1 (ARL6 interacting reticulophagy regulator 1)
- ASRGL1 (asparaginase and isoaspartyl peptidase 1)
- ATP2B1 (ATPase plasma membrane Ca2+ transporting 1)
- BHLHE40 (basic helix-loop-helix family member e40)
- BHMT (betaine--homocysteine S-methyltransferase)
- BIRC2 (baculoviral IAP repeat containing 2)
- BOP1 (BOP1 ribosomal biogenesis factor)
- BTBD2 (BTB domain containing 2)
- C2CD5 (C2 calcium dependent domain containing 5)
- C5 (complement C5)
- CACNG4 (calcium voltage-gated channel auxiliary subunit gamma 4)
- CACNG5 (calcium voltage-gated channel auxiliary subunit gamma 5)
- CARMIL1 (capping protein regulator and myosin 1 linker 1)
- CBFA2T2 (CBFA2/RUNX1 partner transcriptional co-repressor 2)
- CCDC93 (CCC complex scaffolding subunit CCDC93)
- CCL18 (C-C motif chemokine ligand 18)
- CCL25 (C-C motif chemokine ligand 25)
- CCR9 (C-C motif chemokine receptor 9)
- CD44 (CD44 molecule (IN blood group))
- CDC20 (cell division cycle 20)
- CDC45 (cell division cycle 45)
- CDH3 (cadherin 3)
- CDHR1 (cadherin related family member 1)
- CEP76 (centrosomal protein 76)
- CFH (complement factor H)
- CIZ1 (CDKN1A interacting zinc finger protein 1)
- CLEC4A (C-type lectin domain family 4 member A)
- CLTA (clathrin light chain A)
- COL1A1 (collagen type I alpha 1 chain)
- COL8A2 (collagen type VIII alpha 2 chain)
- COPZ2 (coat protein complex I subunit zeta 2)
- COX16 (cytochrome c oxidase assembly factor COX16)
- CPD (carboxypeptidase D)
- CRCP (CGRP receptor component)
- CRIM1 (cysteine rich transmembrane BMP regulator 1)
- CUL4B (cullin 4B)
- CYLD (CYLD lysine 63 deubiquitinase)
- DCAF10 (DDB1 and CUL4 associated factor 10)
- DDX28 (DEAD-box helicase 28)
- DIAPH1 (diaphanous related formin 1)
- DLEC1 (DLEC1 cilia and flagella associated protein)
- DNAH9 (dynein axonemal heavy chain 9)
- DNMT3L (DNA methyltransferase 3 like)
- DPM2 (dolichyl-phosphate mannosyltransferase subunit 2, regulatory)
- DRD2 (dopamine receptor D2)
- DSG2 (desmoglein 2)
- DYNC2LI1 (dynein cytoplasmic 2 light intermediate chain 1)
- ECD (ecdysoneless cell cycle regulator)
- EDEM2 (ER degradation enhancing alpha-mannosidase like protein 2)
- EDNRB (endothelin receptor type B)
- EIF1AX (eukaryotic translation initiation factor 1A X-linked)
- EPOR (erythropoietin receptor)
- ERLIN1 (ER lipid raft associated 1)
- FAIM (Fas apoptotic inhibitory molecule)
- FAM149B1 (family with sequence similarity 149 member B1)
- FBXL12 (F-box and leucine rich repeat protein 12)
- FDFT1 (farnesyl-diphosphate farnesyltransferase 1)
- FOXC2 (forkhead box C2)
- FRMPD1 (FERM and PDZ domain containing 1)
- GAR1 (GAR1 ribonucleoprotein)
- GCFC2 (GC-rich sequence DNA-binding factor 2)
- GHITM (growth hormone inducible transmembrane protein)
- GPR22 (G protein-coupled receptor 22)
- GREM2 (gremlin 2, DAN family BMP antagonist)
- GRID2 (glutamate ionotropic receptor delta type subunit 2)
- GTF2H3 (general transcription factor IIH subunit 3)
- HECW1 (HECT, C2 and WW domain containing E3 ubiquitin protein ligase 1)
- HEMK1 (HemK methyltransferase 1, mitochondrial release factors N(5)-glutamine)
- HIRA (histone cell cycle regulator)
- HLA-DQB1 (major histocompatibility complex, class II, DQ beta 1)
- HNF4G (hepatocyte nuclear factor 4 gamma)
- HSD17B11 (hydroxysteroid 17-beta dehydrogenase 11)
- ITPR1 (inositol 1,4,5-trisphosphate receptor type 1)
- JUN (Jun proto-oncogene, AP-1 transcription factor subunit)
- KCNK1 (potassium two pore domain channel subfamily K member 1)
- MAIP1 (matrix AAA peptidase interacting protein 1)
- MAP2K5 (mitogen-activated protein kinase kinase 5)
- NAXD (NAD(P)HX dehydratase)
- NOTCH1 (notch receptor 1)
- OGFOD2 (2-oxoglutarate and iron dependent oxygenase domain containing 2)
- PAX4 (paired box 4)
- PCGF2 (polycomb group ring finger 2)
- PLCE1 (phospholipase C epsilon 1)
- PODNL1 (podocan like 1)
- PTK2B (protein tyrosine kinase 2 beta)
- RAC2 (Rac family small GTPase 2)
- RBM15B (RNA binding motif protein 15B)
- RRP8 (ribosomal RNA processing 8)
- SLC27A3 (solute carrier family 27 member 3)
- SMNDC1 (survival motor neuron domain containing 1)
- SNCA (synuclein alpha)
- SORBS3 (sorbin and SH3 domain containing 3)
- SPAG7 (sperm associated antigen 7)
- STX1A (syntaxin 1A)
- TEX41 (testis expressed 41)
- TLCD3A (TLC domain containing 3A)
- TRIM13 (tripartite motif containing 13)

Down-regulated or lower (34):
- ANO10 (anoctamin 10)
- CNOT4 (CCR4-NOT transcription complex subunit 4)
- DHPS (deoxyhypusine synthase)
- MPP3 (MAGUK p55 scaffold protein 3)
- TALDO1 (transaldolase 1)
- ATP5MJ (ATP synthase membrane subunit j)
- TANC2 (tetratricopeptide repeat, ankyrin repeat and coiled-coil containing 2)
- ITSN1 (intersectin 1)
- IL16 (interleukin 16)
- HSPH1 (heat shock protein family H (Hsp110) member 1)
- APOE (apolipoprotein E)
- PPID (peptidylprolyl isomerase D)
- ARL1 (ARF like GTPase 1)
- MTCL1 (microtubule crosslinking factor 1)
- CXCR5 (C-X-C motif chemokine receptor 5)
- EML3 (EMAP like 3)
- MCOLN1 (mucolipin TRP cation channel 1)
- DDB2 (damage specific DNA binding protein 2)
- CBX8 (chromobox 8)
- IGHM (immunoglobulin heavy constant mu)
- ARMH3 (armadillo like helical domain containing 3)
- IDS (iduronate 2-sulfatase)
- COPB2 (coat protein complex I subunit beta 2)
- ACAA1 (acetyl-CoA acyltransferase 1)
- GABRR2 (gamma-aminobutyric acid type A receptor subunit rho2)
- TAPBPL (TAP binding protein like)
- WASHC3 (WASH complex subunit 3)
- MELK (maternal embryonic leucine zipper kinase)
- POU4F2 (POU class 4 homeobox 2)
- ADRA1A (adrenoceptor alpha 1A)
- EED (embryonic ectoderm development)
- TCF3 (transcription factor 3)
- HNRNPL (heterogeneous nuclear ribonucleoprotein L)
- FLJ11292
